SCYL2
Homo sapiens, Harmonizome dataset CM4AI KOLF21J CRISPRi Gene Perturbation Atlas

SCY1-like 2 (S. cerevisiae).  (NCBI Entrez Gene Database, 55681)

Set type: gene perturbation
Association: gene-gene perturbation associations by differential expression of gene A following perturbation of gene B
Measurement: gene expression by RNA-seq

Increased expression (237):
HES4, PCP4L1, C6orf58, OLIG3, CEP295NL, GABRA1, XKRX, C19orf67, MYEOV, SIRT2, NPSR1, ARHGAP36, BMP8B, HORMAD2, TAF1L, NOD2, DRICH1, CMKLR1, PTAFR, TINCR, TMEM100, UCP1, MYCT1, PROZ, LAT,
TRPC5OS, MPO, OPRM1, RAG1, TMC3, PIPOX, SP6, ETV2, MRO, LRRC61, LONRF2, ADAMTSL5, ADAMTSL2, GIPR, TMEM217, FIMP1, LCN15, SPRR2F, PNLIPRP2, SYCE3, ITIH2, EPPIN, PRRT4, KLHL30, CAPN11,
SCRG1, LIPJ, DNAI2, ERAS, FPR3, FAM153A, ZNF98, IRF8, GAPDHS, HPR, SLC9A3, PDE1B, TPTE, ARMC12, TMEM119, TMEM233, MEOX1, ACTA1, AXDND1, SLC22A16, AKAP6, CARD14, MAP3K7CL, GATA4, FBXL8,
LRRTM1, PRICKLE4, TMEM176A, NXPH3, CRB1, PARP9, PARVG, SPOCK2, CNTN6, GJA5, PRDM7, GPR75, TBC1D9, ABCC9, INHBA, MYBPHL, MYO7A, DCAF4L1, IGFBP5, RAMACL, ENTPD3, TTC9B, PCDHGA5, CCDC183, ISL1,
IL11, TEX19, ZCCHC12, GABRR1, CYS1, CLEC4G, CNTF, ERICH3, DNAH10, TFB2M, SV2C, OTC, DGCR6, TMEM272, SERTM2, CATIP, MDGA1, CITED1, LRRC8C-DT, EXD1, TEX53, PPP1R27, WNT4, TMSB15C, NPM2,
LY6G6C, TSPAN19, DUSP13B, CIMAP1D, SCNN1B, MORN5, INSYN1, DLX5, GPR62, CCNI2, RIBC1, ANAPC2, CIMAP1B, MC5R, VAX1, NMUR1, ANXA2R, MAFA, IRX5, ASCL1, GPRC5D, MMP13, SAP25, TEX38, CLCNKA,
SPDEF, TSHR, PROM2, NWD1, FAM9B, AKAP14, GGTA1, STAP1, ALDH8A1, MAB21L4, NPB, FGF8, FOXP3, ANKRD7, TAFA3, CD177, FOSB, SPATA32, CMTM5, NGFR, CPO, PMP2, ERFE, APOD, CFAP119,
STMND1, SEPTIN12, MINAR1, CLPSL1, TLCD2, FGF17, DNAAF8, NPAS4, DCAF8L2, NUTM2B, NUTM2D, RRAGA, LTBP2, DRC11, ASGR1, CCDC117, SPATA1, ARL6IP1, DUSP4, HYKK, MGARP, RNF222, RLF, TECTA, CCN2,
SYT4, KHDRBS1, EDIL3, ASH1L, TSPAN13, BHMT, RIPK4, GOT1, CD164L2, NEK6, USP19, PAQR9, CDK4, CCAR1, ELP4, CPSF1, EPHX3, PRPF38B, PABIR1, ST13, ZBTB46, B3GNT2, DNASE1, SH3BP4, CAP1,
CCT4, MAP7D1, SNAPC1, HAP1, WLS, BMAL2, NDRG4, ANKRD44, EOLA1, KCTD19, PGGT1B, STAT4

Decreased expression (137):
CYP27B1, OSBPL7, CD19, RAI2, A4GALT, WDR87, DNAJC5G, SOWAHD, EGFLAM, RNF112, COL19A1, KBTBD11, NCAN, SLC24A4, SLC24A5, SPATA6L, LRRC66, ZNF324B, SMCO4, MAP3K5, CYSRT1, ELMOD1, HIGD1B, MEIOB, MMP19,
CBFA2T3, PARL, SLC35D3, RTBDN, ZPBP, VSTM4, CPLANE2, TSLIG3C, AGER, H4C13, RPAP2, CTSO, SHLD3, ADGRL4, C19orf85, PYY, IFT70B, ITGA10, SERPINI2, NBPF10, SAMD14, IFIT1B, BARX1, CNTN3, LZTS1,
TNNI3K, UNC5CL, LRATD1, ARHGEF33, MATN2, ATF7, GARIN5A, SCN4A, NR2C2, YIPF2, CNPY2, PGP, DECR2, DCDC1, SAXO2, ACMSD, VCPIP1, PCDHA10, ADGRA3, COL10A1, FASN, TTLL3, ELOB, MBTPS2, WDR46,
PTRHD1, KLC1, WDR5, FAHD1, SLC25A26, SLC22A1, TMEM154, EFNA1, FSTL5, ABCB4, BANK1, ALDOA, DYRK2, ODF2, DMD, SKIL, PLSCR1, OS9, BICDL1, HNRNPM, NFE2L1, TPM4, PACSIN1, PPT1, SUPT6H,
TOM1L2, UTF1, COL8A1, JAG2, STPG2, ZFTRAF1, ELOF1, APTX, QSOX2, RBPMS, GIGYF2, GNL3L, WDR55, LAMC2, H4C16, C12orf75, WFS1, DSG2, CYB561, DDI2, IDS, SUPT3H, SPIB, ADSS2, NOPCHAP1,
ZNF805, SMC6, SLC9A6, KPNB1, ABHD17C, MAP3K10, RBM27, KANK1, TSPOAP1, RNF32, DNAJC3, RARG
